Set: AD-93-VC77_0.1uM
Species: Homo sapiens
Database: Harmonizome dataset NIBR DRUG-seq U2OS MoA Box Gene Expression Profiles
Description: Dose=0.1uM, 4-(1-((1-Naphthyl)methyl)benzimidazole-2-ylthio)butyric acid, Known Chymase inhibitor targeting CMA1 (Novartis, 10270889)
Link: https://pubchem.ncbi.nlm.nih.gov/compound/10270889
Set type: drug perturbation
Association: gene-drug perturbation associations by differential expression of gene following drug perturbation
Measurement: gene expression by RNA-seq

Increased expression (5):
- KRT81 (keratin 81)
- TRMT112 (tRNA methyltransferase activator subunit 11-2)
- TMEM52B (transmembrane protein 52B)
- RHOG (ras homolog family member G)
- NOP10 (NOP10 ribonucleoprotein)
